# LJP009 A375 24H-ponatinib-0.37

Organism: Homo sapiens
Source: Enrichr library LINCS L1000 Chem Pert
Set type: genes differentially expressed after treatment with a drug or compound
Resource: https://clue.io/

Up-regulated or higher (30):
- CD24 (CD24 molecule)
- CERK (ceramide kinase)
- COBL (cordon-bleu WH2 repeat protein)
- CPS1 (carbamoyl-phosphate synthase 1)
- EFEMP1 (EGF-like fibulin extracellular matrix protein 1)
- ERP29 (endoplasmic reticulum protein 29)
- F13A1 (coagulation factor XIII A chain)
- FBLN1 (fibulin 1)
- FOXG1 (forkhead box G1)
- GJA1 (gap junction protein alpha 1)
- GPX1 (glutathione peroxidase 1)
- IDH1 (isocitrate dehydrogenase (NADP(+)) 1)
- IFI30 (IFI30 lysosomal thiol reductase)
- IMPDH2 (inosine monophosphate dehydrogenase 2)
- LXN (latexin)
- MVP (major vault protein)
- NCK1 (NCK adaptor protein 1)
- NELL2 (neural EGFL like 2)
- NID2 (nidogen 2)
- PAPSS2 (3'-phosphoadenosine 5'-phosphosulfate synthase 2)
- PBX1 (PBX homeobox 1)
- PDLIM1 (PDZ and LIM domain 1)
- PEG10 (paternally expressed 10)
- PHGDH (phosphoglycerate dehydrogenase)
- PPIC (peptidylprolyl isomerase C)
- PPP1R3C (protein phosphatase 1 regulatory subunit 3C)
- PRDX2 (peroxiredoxin 2)
- RGS2 (regulator of G protein signaling 2)
- S100A8 (S100 calcium binding protein A8)
- TRIB2 (tribbles pseudokinase 2)

Down-regulated or lower (21):
- AKAP12 (A-kinase anchoring protein 12)
- ALCAM (activated leukocyte cell adhesion molecule)
- ALDH1A3 (aldehyde dehydrogenase 1 family member A3)
- APOD (apolipoprotein D)
- AQP1 (aquaporin 1 (Colton blood group))
- CCND1 (cyclin D1)
- CDC25A (cell division cycle 25A)
- FASN (fatty acid synthase)
- GSTM3 (glutathione S-transferase mu 3)
- HEATR1 (HEAT repeat containing 1)
- HYOU1 (hypoxia up-regulated 1)
- MMP7 (matrix metallopeptidase 7)
- NNMT (nicotinamide N-methyltransferase)
- RAB2A (RAB2A, member RAS oncogene family)
- RGS5 (regulator of G protein signaling 5)
- RUNX3 (RUNX family transcription factor 3)
- S100A2 (S100 calcium binding protein A2)
- SLC5A3 (solute carrier family 5 member 3)
- TFAP2B (transcription factor AP-2 beta)
- TNFSF10 (TNF superfamily member 10)
- TUBB2A (tubulin beta 2A class IIa)
